Organism: Homo sapiens
Source: Harmonizome dataset Sci-Plex Drug Perturbation Signatures
Set type: drug perturbation
Association: gene-drug perturbation associations by differential expression of gene following drug perturbation
Measurement: gene expression by RNA-seq

Increased expression (500):
FTL AKR1C2 SPTBN1 ALDH1A1 KRT8 CA12 SCD UBL4A RAB10 GAPDH KRT18 NRCAM CALR CTSD AKR1C3 ANXA2 BRI3BP CLU AGR2 ATP2B1 BSG TMSB10 PFN1 MAP1B PRRC2C
RPLP1 HSP90B1 POTEF EPHX1 GLIS3 TOP2A PLCH1 DCBLD2 IGF1R MGST1 RPL13A FADS2 DNAJC5 HSP90AA1 ASAP1 SERPINE1 RPL18 YWHAZ SLC7A5 AKR1B10 RPS19 BLTP2 RPL15 FTH1 CCNI
KRT7 FLNA SFTPA2 NTRK3 MPRIP PDIA3 EIF5B HSP90AB1 ACSL3 DST DIAPH1 IQGAP1 RRBP1 PLEC SMAD3 ALDH3A2 KTN1 TKT HSPA5 ATP2A2 ACLY CAMSAP2 ANKRD11 PRPF40A PTMS
CRIM1 VCL KIF21A CCDC57 MLEC PPIB HSPD1 COP1 MUSK SEPTIN9 SYNE2 RACK1 GSTP1 SBNO1 TAX1BP1 MKI67 CCT3 PLXNB2 RPLP2 ARID2 GNPDA1 ST3GAL1 LOC112694756 KRT81 GTF2I
ATOSA PRPF8 CKAP4 HSPH1 ROBO1 PLOD2 ATP5F1C CD44 DHCR7 VCAN SLC38A1 NQO1 DSPP GDI2 RPL39 LY6E RPS5 KDM5A MTREX OLA1 SENP6 COL5A2 ITGAV LDHA RPL36
PRP4K DDOST SLC3A2 CCND1 S100A10 XRCC5 CENPF CENPK GPBP1 MMS22L TXN2 RPS23 NLK EP400 RPS21 HSD17B11 SCARB2 VPS13A IGF2BP1 LAMB1 SERPINA2 PERP C19orf12 CD63 RPL23A
RPS27A AHNAK TSPAN14 TANC1 UBB SPTLC2 MYO10 RASAL2 SH3D19 ATAD5 DDX6 ACTG1 ANKRD17 PABPC1 TSKU VGLL4 RPL17-C18orf32 EBF1 DHX9 KDELR1 LAMA4 SBF2 ELOF1 SMG7 SIPA1L1
TUBA1B RPL28 SOS2 GALNT18 SCN9A CCND3 AKR1C1 MARK2 CEP290 XBP1 MORF4L2 SSR2 BRCA1 IDE DNM1 MSN RPS14 LDAH PTRH2 IL6R NCOA3 CCT7 UQCC1 RALA WWTR1
NEDD9 TIAL1 IGFBP7 TBC1D16 FRAS1 UGGT1 ZFYVE16 TLN1 MTUS1 NDUFAB1 ADIPOR2 FAM193B CTSS BTRC MAML3 RPS11 RUSC2 ERGIC3 TYW1 ITPR3 HP1BP3 VPS72 RSL1D1 GCC2 HSPA9
ECT2 LARS1 ZFR AGK COX7B SH2D4A CPT1A APLP2 MYADM RPL29 UBR5 ATP1B1 LRCH3 CEACAM6 CYP24A1 MAP4K3 NDUFAF6 ANO10 BMS1 WAPL MVP MRPS18B RSF1 RPL4 SMAD6
CSTF3 ZKSCAN1 RNF168 KIF2A RPS9 ACTR2 DHRS7 BUB1 RPS12 NEDD4 SMAD5 NSD3 SMAGP EEA1 LASP1 LMBRD1 TACC1 CARS1 DYNC2H1 JADE2 PRKCSH AFF4 CSNK1A1 CPPED1 SLC38A10
TAMM41 EPB41L1 AHNAK2 ATF6 MNX1 HEATR5B SPOP AMMECR1 INHBB FAM13B TAF2 FAM168A OPN3 PGP SET NR2F6 GALNT2 PCNT CEP350 RALY SDC1 ABCC4 MCM3 PLOD1 MRPS5
SLC7A11 PBX1 NDUFS4 KMT2A SNX17 TAF1D NIPBL KARS1 TFPI WDHD1 URI1 VARS1 IGSF11 RPS2 RTF2 SLX4IP FBXW4 CBX5 RO60 TRA2B TMEM41B STRN4 NUMA1 POLD3 PARK7
ITCH SLC38A6 IGF2R ACTN1 FAM120C CCNB1 RALGAPA2 CNOT10 RESF1 SLF1 NUP153 NAV2 ZC3H4 WDSUB1 COPG2 STIM1 PANK3 SMC1A SCYL2 ETV5 UBR4 ERO1A RBM33 CAMK2G LEPROT
RSRC1 EMC10 HSD17B12 CHCHD10 SEMA4B COLGALT1 PALS2 RPS13 KCNH8 RALGPS2 PSENEN VKORC1L1 GSK3B ARPC2 CTSL MYEOV NAXE GOLGB1 EIF4E2 SOD1 TSPAN4 HIVEP1 SMARCC2 RDX KIRREL3
ARHGAP1 DNAJB12 DDX17 KMT2C SLC25A12 NARS2 RPL7L1 DNASE2 KMT2E RAPGEF1 VPS13C ERBIN KPNB1 RIPK2 BBX PRELID1 HNRNPU FAM168B S100A6 HMGXB4 PANK2 DCBLD1 RPS17 NAAA ADNP
CHD4 CERT1 NUP58 KIAA0586 KIRREL1 NPM1 SAP130 ZDHHC20 MAGED1 CDK8 OSBP PSMA7 CCDC112 QSOX1 EIF2A GANAB NFATC3 PDGFD DMXL2 BAG3 FCHO2 AAGAB CDC45 SCRN1 SUSD1
GNS SPECC1 GOLT1A RPS24 CALU ZBED5 L3HYPDH TPR KIF23 CTNNB1 MTCH2 CEP128 ZHX2 LYN PIBF1 TOMM20 TSEN2 COL4A1 WDR72 TBL1XR1 DNMBP CANX EIF3A CD46 XPO4
ERI3 PUM3 PCGF6 GON4L SLC30A5 KLHL28 CLASP1 SSH2 ZNF787 PIP4K2B HOMER1 CNOT8 PTPRM SMIM14 NBR1 PCSK5 EIF4A1 CXXC1 FMNL2 TMPO CUEDC1 SLC52A2 FRK TMBIM6 SEC61A1
HELLS GPR107 TMEM164 NUDC FOXO1 ARHGAP21 CYTH1 SH3RF2 DTYMK YLPM1 KPNA6 AP2M1 ASPM DKC1 SLC25A13 TPST1 LMNB2 ATP9B RBMX ATP5F1B PGAP2 TEX10 SETD3 SP3 DOCK9

Decreased expression (500):
ABCC3, MUC5AC, EHBP1, FN1, MED13L, RHPN2, WWOX, PDLIM5, THSD7A, BCAS3, TBC1D8, ARHGAP26, ATE1, GPCPD1, MKLN1, MYO1E, TBC1D5, BIRC6, DAPK1, ZBTB20, STX8, ZCCHC7, IMMP2L, CDC42BPA, GPC6,
DIAPH2, CLIP2, BAIAP2L1, PDE8A, FRMD3, SIPA1L3, GRAMD1B, CACNA1D, NFAT5, CSNK2A2, PAPPA, USP32, TTC28, VMP1, USP9X, EFNA5, THSD4, GPRC5A, LPGAT1, GCLC, APP, RABGAP1L, TRIO, GPATCH8, MED13,
ADAM17, PTGR1, NFIB, JMJD1C, CNTNAP3B, ETFA, PARD3, LRMDA, MEGF9, EML4, PICALM, RBFOX3, MAP3K20, TET3, TCF12, CP, CUX1, ARL15, AKAP12, UBR3, CSGALNACT1, ANKIB1, SLC39A11, TMC5, KANSL1,
RAP1GAP2, PTPN12, RBM39, UBE2E2, NCEH1, MUC5B, GOLM2, PCDH9, TCF7L2, LARGE1, FUT8, ELF2, PDS5A, EXOC6B, FHIT, ZMYM2, TXNRD1, KMT5B, RNF19A, MRTFA, ZFP36L2, PPHLN1, HDAC8, THADA, PMEPA1,
TNFRSF10B, DOCK5, ASPH, C5, P4HB, TMCC1, FAF1, LPP, DNAAF9, AVPI1, R3HDM2, IGFBP3, TTLL10, TAF15, GLYR1, GBE1, ARID4B, ZSWIM6, ARHGAP12, CSTPP1, PLD3, SNX29, CYRIB, GMDS, DIS3L2,
HIP1, ABHD3, NFATC2IP, AKAP13, PLEKHA5, BMPR1B, MICU1, SRGAP1, ZBTB1, UBAP2, METTL16, ENSA, PM20D1, SH3PXD2A, SINHCAF, FBXL17, YIPF4, PDE7A, GNAS, ATG7, TOM1L2, TMTC2, LUC7L, RRAS2, GPR39,
SLTM, UACA, NT5C3A, AHI1, USP53, ST6GAL2, CEP95, FAF2, PUM1, PTK2, GRAMD1A, DCAF7, KSR1, NEO1, KDM3B, FBXW11, FILIP1, AGAP1, SIK3, BASP1, FNBP4, XPO1, MYO1D, ILKAP, KDM6A,
RBPMS, SHANK2, GFPT1, RAD51B, SLC25A21, LRIF1, UNK, RNF216, SYNJ2, PHACTR2, UBE3C, NR3C1, ZBTB35, PPP1R21, LGALS12, NEK9, STRN3, KANK1, TGFBR3, SLC2A3, NBEA, ZNF207, HECTD4, BAZ2B, IGF2BP3,
BICDL1, JPT1, TASOR2, PLCB4, ELL2, UNC13B, ATRX, CEP112, BRWD3, WDR43, EFTUD2, NOP56, TNRC6B, CDK19, CLINT1, ACYP2, SLC25A43, YAP1, AHCYL2, PRKRIP1, ARHGAP5, LITAF, CCDC91, KIAA0319, PRKCA,
CNKSR3, FBXW7, ITGB5, MICAL3, CLASP2, EVA1C, ARIH1, AVL9, DGKD, NUMB, CREB1, COL27A1, CREBBP, CCDC92, FER, RALGAPB, HS2ST1, CNOT6, AQR, PHLPP1, N4BP2L2, PCNX4, HERC4, BMPR1A, TRPC4AP,
ERC1, ZNF146, AP1S3, CSNK1D, PEAK1, GSPT1, EIF4G3, TMEM65, HIPK2, NSD1, TMEM87A, AHCYL1, UGDH, MPZL1, DDB2, SLC20A2, ELF3, ZFAND6, TBL1X, PIGL, VPS54, UBE2G1, PROCR, RIC8B, RBM10,
CUL1, HECW1, EPS8, TUBD1, TNFRSF1A, UBE2D3, NCOR1, EIF4B, IQSEC2, SMC3, PLEKHH2, RIN2, TBX18, EGLN1, KATNBL1, MRPL13, VCP, CD55, RARS1, RIOK3, SLC44A1, GSR, AOPEP, ANK3, RPH3AL,
CDCA2, INTS9, TUT4, PLCE1, CUL5, SRPK1, CLPTM1, TOP6BL, SLC1A5, DENND4A, SHLD1, TULP4, ATXN3, CHCHD2, TCF20, SREK1, PPIA, BCL7C, DIP2B, HNF1A, NHSL1, EEF1D, SREBF2, USPL1, KYNU,
CTPS2, MAP2K1, LTBR, CDC42SE2, FBXO17, CEMIP2, RNF145, SMURF2, AUTS2, NTN4, EHMT1, MUC13, HNRNPF, OS9, NFX1, LRP8, PAPSS2, CDK13, ARHGAP42, CDKAL1, VDAC2, AUH, ARHGAP10, SMC6, LMTK2,
STYXL1, TBCA, ZMYND8, CCNYL1, SLC16A5, FNDC3B, ZC3H18, SMARCA1, MYO5C, RAB11FIP1, JAK1, SMAD2, TRIM37, DCTN1, SND1, ARFGEF1, PIK3C2B, CTBP2, ZNF652, PSMD14, FOSL1, LONP2, UQCRC2, MYOF, USP48,
ABTB2, GATAD2A, FNDC3A, TOP2B, MAP2K4, KIAA1549, ARHGAP24, IER5L, CHCHD3, EXOC6, DNAJC7, SLC35F3, WWP2, ASXL1, LPCAT3, INVS, SPSB1, LGSN, ARHGAP11B, SLC7A1, SLC35D4, ETF1, ZNF121, ARRB1, GDNF,
PTPRA, MED29, WSB1, CEP126, TAOK3, AXL, SETBP1, ARID1A, YWHAQ, SDCCAG8, UPF2, SRFBP1, VIM, FOXN2, SPIDR, RBMS1, SETDB1, MAP3K14, RASA2, MARK3, ALDH3B1, GALNT11, PPP2R2A, LRRC58, USO1,
FOXK2, SIRT1, TMEM117, FOXN3, RILPL1, TAF1B, PDE4D, SLC23A1, KCNT2, RCOR3, MYO9A, DPY19L3, EXOC2, BDP1, SPPL2A, HNRNPUL1, SCAPER, HSCB, UBN2, NOSTRIN, ANKRD44, NDRG1, MPHOSPH9, TNFSF15, GTF2IRD2B,
PHPT1, EPB41L2, SATB2, ARID1B, CORO2A, AP1G1, C5orf24, ULK2, SETD5, PIGU, RPS18, DHX34, LIN52, CCDC14, ANXA7, NAP1L1, ZNF609, ACBD6, BCL11B, UBE2H, SMURF1, TRMT10B, CERS6, FAM219A, CAPNS1,
TNPO1, PHYKPL, WRN, RAPH1, MESD, NCOA2, MTCL2, APBB2, NAA20, TRPM7, THRB, FYCO1, MACROD2, MLH1, PPP2CB, NIBAN2, REV3L, PPARG, TGIF1, TULP3, PDE7B, MACO1, FBXL20, BTAF1, AARS1

Set: A549_NVP-BSK805 2HCl_1µM_24h
NVP-BSK805 2HCl 1µM perturbation in A549 cell line at 24h timepoint (Sci-Plex)
